cloneexpressingSix1 GSE35314 mcf7:332
Homo sapiens, Enrichr library MCF7 Perturbations from GEO

Study: GSE35314
Set type: genes differentially expressed in MCF7 cells after a perturbation
Resource: http://www.ncbi.nlm.nih.gov/geo/

Up-regulated or higher (330):
ABCC4, ACTB, ACTN4, ACTR3, ADAR, ADRM1, AGR2, AKR1C1, AKR1C2, ALDOA, ANXA1, ANXA2, ANXA2P2, APH1A, AQP3, ARPC1A, ASNSD1, ATAD2, ATP5IF1, ATP5MF, ATP5MG, ATRNL1, ATXN7L3B, B2M, BASP1,
BEX3, BOLA2, BRIP1, BST2, BZW1P2, C6orf62, CA2, CAST, CAV1, CAV2, CCNO, CCZ1, CD9, CD99, CDK5RAP3, CEACAM5, CEACAM6, CERS2, CHMP5, CIB1, CKS1B, CLIC1, COL3A1, COL4A5, COPS6,
CORO1C, COX6C, COXFA4, CP, CRABP2, CUEDC1, CYP51A1, DAD1, DBF4, DBI, DDX47, DDX60, DECR1, DEK, DEPTOR, DLD, DNAJA1, DNAJC2, DNMT1, DSG2, DYNLT3, EBAG9, ECH1, EGR1, EIF2AK2,
EIF3B, EIF4H, ELF4, EMC7, ENO1, ENY2, EPHA4, FABP5P2, FBL, FIS1, FKBP3, FKBP9, FLNA, FOS, GAPDH, GATAD1, GJA1, GLO1, GMNN, GNB2, GNG5, GPI, H2AC19, H2AZ2, H2BC12,
HACD2, HEBP2, HERC5, HERC6, HINT1, HIPK1, HLA-A, HLA-B, HLA-C, HLA-E, HLA-F, HLA-G, HOXA10, HS3ST3A1, HSD17B11, HSP90AB1, HSPA1B, HSPA5, HSPD1, HSPE1, IDH1, IER2, IFI27, IFI44, IFI44L,
IFI6, IFIH1, IFIT1, IFIT3, IFITM1, IFITM2, IFITM3, IFRD1, IGFBP5, IGSF1, IRAK1, IRF7, IRF9, IRS1, ISG15, ISG20, ITPRID2, JUNB, KBTBD2, KDELR2, KLF4, KRT17, KRT5, KRT6C, LAP3,
LDHA, LGALS3, LGALS3BP, LLGL2, LOC391020, LOC653972, LOC728965, LOC729334, LOC731429, LOC732139, LOXL1, LSR, LY6E, MAP2K1, MARCKS, MAT2B, MCM7, MDH2, MDK, MIR21, MREG, MRPL42, MTCH1, MUC5AC, MX2,
NCAPG2, NDRG1, NDUFA1, NDUFA13, NDUFA3, NDUFAB1, NDUFB4, NEK7, NFE2L2, NFKBIA, NGRN, NMD3, NME1, NME1-NME2, NMI, NOMO2, NPTN, NQO1, NRAS, NT5C2, NUSAP1, OAS1, OAS3, ODC1, OFD1,
PABPC1, PAPSS2, PARP12, PCLAF, PERP, PFKP, PIEZO1, PITPNB, PLOD2, PLOD3, PLP2, PLSCR1, PMS2P3, POLR2J, PON2, POP7, PPIA, PPM1D, PPP6C, PRC1, PRDX1, PRKCSH, PRMT1, PRMT5, PRSS23,
PSMA2, PSMA3, PSMA5, PSMA6, PSMB5, PSMB9, PSMC2, PSMD6, PSME1, PSME2, PTPRK, PTTG1, PUDP, PUS7, RAB11A, RAB8A, RAB9A, RAC1, RAD51C, RALA, RAP1B, RASGRP1, RBBP8, RDX, RIGI,
RIN2, RPA3, RPL12, RPP21, RPS17, RPS6KB1, RRM2, S100A10, S100A11, S100A11P1, S100A6, S100A8, S100P, SAE1, SAT1, SCRN1, SEC11A, SEC61G, SELENBP1, SEM1, SEMA3C, SEPTIN2, SEPTIN7, SHFL, SIGLEC15,
SLC12A2, SLC25A24, SLC25A6, SLC35B1, SLC6A14, SLIRP, SNHG32, SNRPC, SNRPD2, SNRPF, SNRPG, SOX3, SP110, SPATS2L, SPCS2, SPCS2P4, SPOCK1, SRI, SSBP1, STAT1, SULF1, SUPT16H, SYBU, SYPL1, TAGLN2,
TAP1, TAPBP, TENT5A, TFF1, THBS1, TMEM14B, TMEM243, TMEM59, TMPRSS4, TMSB4X, TOMM7, TPD52, TPM4, TRIM14, TRIP6, TUBA1B, TUBA1C, TUBB, TXNRD1, UBE2E3, UBE2L6, UBE2S, UBE2Z, VDAC2, VEZF1,
XAF1, YBX1, YWHAZ, ZFP36L2, ZKSCAN1

Down-regulated or lower (270):
CD151, ZMYND11, COX4I1, DHRS2, NPDC1, EFHD1, ANXA6, NHERF1, JTB, EMC6, DGKZ, OAZ1, TCEAL4, HIF1A, H2AZ1, SARS1, MRPL12, HMGB1, S100A14, CENPU, NACA3P, TFF3, RPS28P4, AP2S1, TSPYL1,
RPL21P119, ATP5F1E, TAX1BP3, RPS5P8, GABARAP, SPDEF, ITGAE, PHGDH, THOC7, RPS13, NHP2, TARS1, NINJ1, ESD, CYBC1, KRT81, EEF2, UBL3, EIF3CL, ADSL, H4C3, RPL13, ELF1, WDR45B, LOC728900,
CANT1, ATF4, H1-0, TUFM, CTSA, POLR2E, MORF4L2, IGFBP4, CST3, GPX4, RPL17, CKAP4, BCAS3, RSL24D1, RPL3P7, RAB31, RPS3AP5, RPL24, RBBP7, TXNL4A, DCXR, SLC39A4, NDUFS6, TPD52L1, EEF1A2,
AHCY, IARS1, TIMM8B, ECHS1, KRT19, DBNDD2, RPL19, DUT, RPL27AP6, ATP5ME, EEF1DP1, TRIB3, EIF4B, ZMYND8, RAB13, ITPA, RHOB, LAMP1, IRX5, EIF3E, FHL2, SERPINA3, PKIG, HMG20B, BAMBI,
GOT2, GALNT6, PPP3CA, IMPDH2, EIF3F, PCDHGC3, CKS2, TCF25, PLK2, SELENOF, MRPL24, CENPB, RPL14, CTSD, CAMK2N1, GSTM3, RPLP0, IGSF3, LYPLA1, PMP22, TMBIM6, RPS2, ATP5F1A, COMMD3, C11ORF48,
SUMO2, TMEM184B, MARCKSL1, CTBP2, RPS15, DYNLL1, MOAP1, SDC4, STC2, RPS3A, CYFIP1, RPL38, UQCR11, TCEA1, RPL7P52, COL21A1, XBP1, CDK4, MT1HL1, PARP1, SPATA20, TFAP2C, MAGED2, SUMO2P3, SLC12A7,
ALDH9A1, PSMG2, RPN2, DSTN, H3-3A, RACK1, SERF2, TPT1, CD81, CELSR2, CDV3, TSC22D1, TOP2B, POMP, RPL6, TRAPPC2L, DCPH1, RPL36, TMEM106C, RPL5, TOB1, CPNE1, ADIRF, RPLP2, RHOA,
TUBA1A, RPL14P1, SGK1, RPL10A, GTF3A, CYB5R3, SELENOW, TCEAL1, ZNF217, RPL9, EIF4A1, ATP1B1, WWP1, RPS27A, SCUBE2, GUSB, CCNG1, EI24, HNRNPH2, SH3YL1, METRN, H3P6, P4HB, RPL3, RPSA2,
SEC16A, POLR2L, TALDO1, YWHAB, RPL15, EMP2, MTHFD2, ASS1, RPS8, HSPA8, G6PD, RHOC, ATP6V1G1, RPS27, SREBF1, EEF1B2, KRT8, EEF1G, PRICKLE4, SNRPE, NRIP1, MPST, TMA7, SH3BGRL, DKK1,
EGR3, RPL7, NUTF2, STUB1, NPY1R, LPCAT1, RPL29, RPS25, QARS, CALM2, SNRPB2, SERPINA5, RPL34P27, RHOBTB3, ARMCX6, PLAAT3, ATP5PB, PDZK1, SYNGR2, EIF3L, CDC25B, MIF, MGP, TPBG, RAB5IF,
WDR6, TSPAN13, PCNA, KRT18, OAT, EIF3D, LOC728672, RNPS1, BMI1, RPS4X, MT2A, TST, CBS, ACTG1, PABPC3, MYBL2, TKT, TOMM20, ARMCX3, CKMT1A
